CPC009 VCAP 6H-lovastatin-10.0
Homo sapiens, Enrichr library LINCS L1000 Chem Pert

Set type: genes differentially expressed after treatment with a drug or compound
Resource: https://clue.io/

Up-regulated or higher (38):
ALDH4A1 ALPK1 ARIH1 ATP1A1 ATP6V0A2 ATP9B CACTIN CASKIN2 CAST CCDC81 CCR1 CD58 CDC45 CDK10 COMMD8 COPE CREM CRYGA CYP2A7 DDB2 DOCK9 DUSP3 EHD3 FBN2 HNRNPA3
JUN MINDY2 NOTCH1 NUBP2 PAK4 PLS1 SERPINA6 SMARCA4 TANC2 TDRD3 TM9SF3 TMEM267 UTP25

Down-regulated or lower (19):
ADAM8, ANKRA2, BNIP3, C2CD2L, CDC14B, CEND1, CORO1A, DNAJC22, DOCK6, EEF1D, EPS8L2, HAVCR1, HLA-DRA, NQO1, NSUN5P1, PEA15, RFC2, ZSCAN12, ZSCAN16
